Organism: Homo sapiens
Source: Enrichr library LINCS L1000 Chem Pert
Set type: genes differentially expressed after treatment with a drug or compound
Resource: https://clue.io/

Up-regulated or higher (142):
AAGAB, ABCA5, ABRAXAS2, ACAP1, ACOT9, ADRA2A, ANGPTL2, APBA1, APOE, ATOSB, ATP2B1, B4GALT1, BAHCC1, BBIP1, BIRC5, BLK, BMP10, BST1, BTN3A3, C1orf54, CA5BP1, CACNA1C, CACNA2D2, CACNA2D3, CALML4,
CAPG, CCDC22, CCL25, CD84, CDADC1, CDC5L, CDKN2A, CEP135, CHAF1A, CHRM3, CIB2, CLDN15, CLDN5, CMC2, CNTNAP2, COL1A2, COL4A6, COQ8A, CPB2, CPS1, CRABP1, CSF3R, CST6, CSTA, CTBP1,
CTRB2, CXCR3, CYP26B1, CYP39A1, CYP51A1, DAG1, DCAF4, DCHS2, DCLK1, DKK3, DMWD, DPEP1, DTNA, DYRK1B, EEF1E1, EGFR, EHD2, ELAVL1, ENDOU, ENTREP3, ERAP1, ESR1, EVL, FOXF1, FUT4,
GCFC2, GEMIN4, GNL3L, GTF3C2, GYS1, HADHB, HAS1, HAVCR1, HCG4B, HESX1, HFE, HMG20B, HNF4A, ICOS, IFNA2, IGHA1, ITGA6, ITGA8, KBTBD2, KCNK1, KCNK15, KDM4B, L1CAM, LDB3, LEPR,
LLPH, LMO4, LOXL2, MATR3, MIF, MPIG6B, MTCL1, NABP1, NCK2, NEU2, NFE2L2, NR0B1, NR0B2, NRG1, OSGIN1, OXSR1, PANX1, PDS5A, PLXDC1, POLE2, PPM1H, PPP2R5D, PRKAR1A, PRKAR1B, PRP4K,
PSME2, PTMA, QTGAL, RASGRF1, REX1BD, RFX1, RTCB, SGCB, SGF29, SHTN1, SLC14A2, SRCAP, TFPI, TMCO1, VWA7, WASHC5, XPNPEP2

Down-regulated or lower (137):
- HNF4A (hepatocyte nuclear factor 4 alpha)
- H2BC8 (H2B clustered histone 8)
- AJAP1 (adherens junctions associated protein 1)
- GNB5 (G protein subunit beta 5)
- ABL1 (ABL proto-oncogene 1, non-receptor tyrosine kinase)
- DCAF11 (DDB1 and CUL4 associated factor 11)
- CD27 (CD27 molecule)
- DLGAP1 (DLG associated protein 1)
- CA12 (carbonic anhydrase 12)
- ATP6V1D (ATPase H+ transporting V1 subunit D)
- PCLAF (PCNA clamp associated factor)
- GALR1 (galanin receptor 1)
- FAN1 (FANCD2 and FANCI associated nuclease 1)
- DBP (D-box binding PAR bZIP transcription factor)
- NOP14-AS1 (NOP14 antisense RNA 1)
- UBE3B (ubiquitin protein ligase E3B)
- CIZ1 (CDKN1A interacting zinc finger protein 1)
- EPAS1 (endothelial PAS domain protein 1)
- ZNF821 (zinc finger protein 821)
- ADCK2 (aarF domain containing kinase 2)
- PNLIPRP2 (pancreatic lipase related protein 2 (gene/pseudogene))
- KAT2B (lysine acetyltransferase 2B)
- BATF (basic leucine zipper ATF-like transcription factor)
- CALM1 (calmodulin 1)
- EML3 (EMAP like 3)
- CCL17 (C-C motif chemokine ligand 17)
- CRYBB1 (crystallin beta B1)
- CALR (calreticulin)
- GCLC (glutamate-cysteine ligase catalytic subunit)
- ATP5F1D (ATP synthase F1 subunit delta)
- IPO7 (importin 7)
- OSER1 (oxidative stress responsive serine rich 1)
- CASP3 (caspase 3)
- HAUS6 (HAUS augmin like complex subunit 6)
- DHRS3 (dehydrogenase/reductase 3)
- SPP1 (secreted phosphoprotein 1)
- IFT122 (intraflagellar transport 122)
- CDC14A (cell division cycle 14A)
- MTFR1 (mitochondrial fission regulator 1)
- CASQ2 (calsequestrin 2)
- PRPF3 (pre-mRNA processing factor 3)
- CIAPIN1 (cytokine induced apoptosis inhibitor 1)
- MAPKAPK5-AS1 (MAPKAPK5 antisense RNA 1)
- CDK2 (cyclin dependent kinase 2)
- ASGR2 (asialoglycoprotein receptor 2)
- BAZ2A (bromodomain adjacent to zinc finger domain 2A)
- PTK2 (protein tyrosine kinase 2)
- CEP170 (centrosomal protein 170)
- SLC4A4 (solute carrier family 4 member 4)
- POP4 (POP4 ribonuclease P/MRP subunit)
- EPRS1 (glutamyl-prolyl-tRNA synthetase 1)
- TEDC2 (tubulin epsilon and delta complex 2)
- CBLL1 (Cbl proto-oncogene like 1)
- NOX4 (NADPH oxidase 4)
- MEAK7 (MTOR associated protein MEAK7)
- NAV2 (neuron navigator 2)
- MOG (myelin oligodendrocyte glycoprotein)
- ACO2 (aconitase 2)
- ITSN2 (intersectin 2)
- NR2F6 (nuclear receptor subfamily 2 group F member 6)
- ITGA2 (integrin subunit alpha 2)
- CENPC (centromere protein C)
- XYLB (xylulokinase)
- CBFA2T2 (CBFA2/RUNX1 partner transcriptional co-repressor 2)
- BCLAF1 (BCL2 associated transcription factor 1)
- CCL8 (C-C motif chemokine ligand 8)
- CNOT8 (CCR4-NOT transcription complex subunit 8)
- ATRX (ATRX chromatin remodeler)
- KIAA0319L (KIAA0319 like)
- RPS6KA1 (ribosomal protein S6 kinase A1)
- SCP2 (sterol carrier protein 2)
- MTHFD2 (methylenetetrahydrofolate dehydrogenase (NADP+ dependent) 2, methenyltetrahydrofolate cyclohydrolase)
- CPD (carboxypeptidase D)
- ATG4A (autophagy related 4A cysteine peptidase)
- TADA3 (transcriptional adaptor 3)
- NAXD (NAD(P)HX dehydratase)
- GLOD4 (glyoxalase domain containing 4)
- P2RY13 (purinergic receptor P2Y13)
- CALU (calumenin)
- NRIP1 (nuclear receptor interacting protein 1)
- ABCC3 (ATP binding cassette subfamily C member 3)
- GABPB1-IT1 (GABPB1 intronic transcript)
- SYTL2 (synaptotagmin like 2)
- CRK (CRK proto-oncogene, adaptor protein)
- CDKN2D (cyclin dependent kinase inhibitor 2D)
- PMPCA (peptidase, mitochondrial processing subunit alpha)
- RADX (RPA1 related single stranded DNA binding protein, X-linked)
- ARHGAP33 (Rho GTPase activating protein 33)
- ABHD6 (abhydrolase domain containing 6, acylglycerol lipase)
- PYCR3 (pyrroline-5-carboxylate reductase 3)
- ID3 (inhibitor of DNA binding 3)
- LINC03124 (long independently transcribed non-coding RNA 3124)
- CDK9 (cyclin dependent kinase 9)
- AKT1 (AKT serine/threonine kinase 1)
- CLTA (clathrin light chain A)
- RPL39L (ribosomal protein L39 like)
- DCC (DCC netrin 1 receptor)
- PRKACA (protein kinase cAMP-activated catalytic subunit alpha)
- DNAJC9 (DnaJ heat shock protein family (Hsp40) member C9)
- GFPT1 (glutamine--fructose-6-phosphate transaminase 1)
- GNAI3 (G protein subunit alpha i3)
- ATP6V1E1 (ATPase H+ transporting V1 subunit E1)
- BDH1 (3-hydroxybutyrate dehydrogenase 1)
- BLCAP (BLCAP apoptosis inducing factor)
- RETREG2 (reticulophagy regulator family member 2)
- CASP6 (caspase 6)
- NENF (neudesin neurotrophic factor)
- ST3GAL6 (ST3 beta-galactoside alpha-2,3-sialyltransferase 6)
- ADARB1 (adenosine deaminase RNA specific B1)
- AMBRA1 (autophagy and beclin 1 regulator 1)
- HBB (hemoglobin subunit beta)
- PPFIBP2 (PPFIB scaffold protein 2)
- GAPDH (glyceraldehyde-3-phosphate dehydrogenase)
- ALDH1A3 (aldehyde dehydrogenase 1 family member A3)
- CNOT3 (CCR4-NOT transcription complex subunit 3)
- HDAC6 (histone deacetylase 6)
- SCAND1 (SCAN domain containing 1)
- CACNA1I (calcium voltage-gated channel subunit alpha1 I)
- FGFR1 (fibroblast growth factor receptor 1)
- PDE4DIP (phosphodiesterase 4D interacting protein)
- CPNE6 (copine 6)
- CFAP45 (cilia and flagella associated protein 45)
- ASAH1 (N-acylsphingosine amidohydrolase 1)
- ARL1 (ARF like GTPase 1)
- CDC25A (cell division cycle 25A)
- NR4A3 (nuclear receptor subfamily 4 group A member 3)
- ID4 (inhibitor of DNA binding 4)
- NTRK2 (neurotrophic receptor tyrosine kinase 2)
- ARHGAP28 (Rho GTPase activating protein 28)
- APLNR (apelin receptor)
- BCAT2 (branched chain amino acid transaminase 2)
- CDC16 (cell division cycle 16)
- GMNN (geminin DNA replication inhibitor)
- KLHL20 (kelch like family member 20)
- AMD1 (adenosylmethionine decarboxylase 1)
- TEX41 (testis expressed 41)
- KIFBP (kinesin family binding protein)

Gene list: CPC018 NPC 24H-strophanthidin-10.0
